MRGPRD knockdown 96h HA1E
Homo sapiens, Enrichr library L1000 Kinase and GPCR Perturbations

Set type: genes differentially expressed after knockdown, knockout, mutation or overexpression of the named gene
Resource: https://clue.io/

Up-regulated or higher (300):
DNMBP, RPP25, PRKCD, TCF12, GFPT1, GATD3, NEUROG1, TNNI3K, CHRNA2, PIK3R4, ZNF493, BBS7, PARPBP, MRPL44, COPS2, SCN1A, SQOR, EED, WDHD1, MLLT1, SET, FIRRM, CUEDC2, HMCES, ETV2,
LLPH, TEKT2, NFKB2, PKD2L2, MRPS18A, DPF3, YEATS4, C16orf95, AFG2B, POLR2I, UPK3A, SMARCE1, CCND3, H2AP, DHX57, RPA3, TAF7L, PRRX2, HMGXB4, H4C11, YTHDC1, NR1D2, RBFA, SERINC1, NME3,
TONSL, SPACA1, USP2, GUCY1B2, YIPF5, DYRK1A, CENPQ, CCDC81, HYDIN, EGFR, CAPRIN1, PRB3, RPP38, NUP62CL, PROS1, RPGRIP1L, KRR1, GNG12, ANAPC10, FEM1B, HNRNPUL1, BCAT2, RAB32, RAB3GAP1, AKAP12,
NOP14-AS1, FN3KRP, FAM50B, ARIH1, TSSC4, HOXD13, DR1, NMRK2, KLKB1, NFKBIE, DUSP8, IFT20, MTUS2, LINC01587, ZBTB24, PAQR3, IFNA7, CCNK, ZNF589, SAP30, ZNF292, AKIP1, MYBPC3, IL9R, DKK2,
GPR25, LOC100130331, TNFRSF4, KCNK7, ICAM3, TTI2, ANKRD17, AMFR, MGAT5, BNIP1, GAA, ETF1, SETD2, TAF1A, EEIG1, TRIM21, C22orf31, CUTA, ZBTB25, TULP2, LAMC2, SRP14, FKBP14, POU3F3, PANK3,
NFE2L2, CCNF, NKX2-5, EFL1, WDR25, CDKAL1, PPIAL4A, AGPAT3, AOC4P, PHF14, CTAGE1, RBBP4, NARS1, HAX1, CDKL1, QTMAN, FAM224A, PIP4K2B, LMX1B, SNTA1, MBNL3, GPR75, MED4, SNAPC5, NR3C1,
TCP1, CPAP, FUT4, WTAP, ARFGAP3, BTN3A3, CILK1, ZNF254, RALB, CDS2, GPR135, MAP3K13, CASP4, CORT, NUP54, SP2, SPRY2, SLC29A2, POLQ, PRKAA1, CENPA, LPCAT3, CYTH2, HARS1, C1D,
NRF1, TEX13A, ACRV1, UBAP2L, DYRK4, AACS, MCAT, UNC13B, PHF8, RELA, THNSL1, PPP2R2B, LINC00472, PPIEL, RBL1, TESPA1, PRB4, SLC68A1, GPR183, TMA16, ZNF460, TKFC, AP3S2, ZNF274, VHL,
ZSCAN12, MRPS18C, PUS7L, BIRC2, YY1, RRP15, TRMT11, SLC35F5, HOOK2, BCAS1, TBL1Y, ANP32CP, SCN10A, XYLB, LMNA, PIAS3, ZNF142, CHEK2, MPL, ELL2, CCL16, PIGB, ROBO4, TEX13B, KRTAP4-7,
TTC12, HPD, MFAP1, RPAIN, NDUFAF1, CRYBB2, RBMXL2, NUCKS1, GPBP1L1, SLC39A9, MRPL16, COXFA4, SIAH1, PPARD, BTBD7, MBP, ITPA, CLUHP3, TOE1, EZH2, GABPB1, ABCD4, TBC1D2, PIWIL1, JTB,
PTPN2, FAH, CLOCK, DMC1, ATG3, CEP72, SYNE2, LARP4, PPM1A, MAP1LC3B, RWDD1, MLH3, ATP13A1, CHMP6, TTTY2, SPATA1, NPM3, TDG, CYP2A7P1, NUP93, NACA4P, DEF8, EXOG, SOX1, FIP1L1,
FLJ20712, ACIN1, WDR1, NFKBIA, TM9SF1, ATXN3, RNF5, GATB, CT62, TDRD1, RLN1, RBMX2, TMUB2, FOXD3, ATP6V0A2, SAMD14, R3HCC1, PTGES, MKRN2, LENEP, PDE6B, ADRB1, SRC, GIPR, MT3

Down-regulated or lower (300):
A4GALT ACADVL ACE ACOXL ADAMTSL2 ADPGK ADRA1D AMELY ANGPT2 ANK2 ANKRD40CL AOC3 AP2B1 APBB1IP APOL5 ARFIP1 ARHGDIB ARSD ATXN3L BCL2L13 BIN3-IT1 BMS1 C1orf21 C2orf72 CABP5
CACNA1B CADM3 CADPS CAMSAP2 CATR1 CC2D1A CCDC71 CCN5 CCT8L2 CD247 CD300C CDC27 CDK5R1 CENPT CFAP43 CFAP68 CHM CHRNB3 CHRNB4 CLCA3P CLDN14 CLDN17 CLEC5A CNR2 CNTN2
COL5A2 COPG2IT1 CRABP2 CRHBP CRHR2 CRLF2 CROCC CRX CRYGA CST4 CYP2A13 CYP2B6 DIAPH2-AS1 DNAH2 DNAJC28 DNMT1 DYRK2 EGLN1 ELF5 EMILIN2 EPHA5 ERC2-IT1 EXD3 F12 FBXL6
FCAR FICD FLOT1 FN1 FSHB FXYD3 GBX2 GJA5 GLB1L GLG1 GLRA3 GNAZ GNG13 GOLGA3 GPR173 GPR32 GRAP2 GRIK4 GTPBP10 HAS2 HCG9 HEXA-AS1 HPSE2 HR44 HSF1
ICOSLG IFNA10 IFNA17 IFNA2 IFNA21 IFNA4 IFNA8 IL1RAPL2 IL36R IMPG1 INSL6 JRK KCNA3 KCNH6 KCNJ10 KCNK10 KIAA0509 KIAA1654 KIDINS220 KIF1C KIF3C KLHL18 KLHL25 KRT38 LATS1
LEP LOC100131298 LOC100131532 LOC155060 LOC157562 LOC728855 LPAR4 LRFN3 LRIT1 LRP6 LTB4R2 LUZP4 MAN1A2 MAP3K12 MAPRE2 MAPRE3 MASP1 MBNL1 MBOAT7 MEIS2 MGC13053 MIP MISP MKNK1 MORC1
MTSS2 MVB12B MVP NAG18 NDST3 NDUFA9 NFIL3 NME8 NOP2 NRIP2 NRP1 NSD3 NXF2 NYNRIN OMP OPRM1 OR10H1 OR10H2 OR12D2 OR12D3 OR2B2 OR2F2 OR2J2 OR2W1 OR52A1
OR5I1 OR7C2 OSBP2 OVOL2 P2RY4 PAFAH1B1 PAPOLB PAPOLG PAX4 PBOV1 PCDH11Y PCDHA9 PCDHB1 PCDHB17P PDE12 PDE4A PDE6G PDPR PDZRN3 PIN1 PLAA PLEKHA8P1 PLXNB1 PNLIPRP1 POU6F1
PPWD1 PRAMEF10 PRAMEF12 PRR3 PRSS53 PRY PSMD2 PTGDR PTPRE PTPRG PZP RAB3D RARS2 RDX RFPL1 RGCC RHD RNF19A RPL10 RRAGB RRN3P1 RS1 RUNX1 RUSC2 S1PR2
SEC23IP SEC61A2 SEC62 SEPTIN6 SFRP5 SIGLEC9 SINHCAF SLC13A3 SLC14A2 SLC15A1 SLC16A10 SLC25A31 SLC4A10 SOX14 SPAM1 ST20 STON1 SUCO SULT1E1 SUPT20H SYT5 TAF7 TAPBP TAS2R13 TAS2R7
TCF3 TCP10L3 TERF2IP TFB1M THSD7A TIAM2 TIMP1 TLL1 TM6SF1 TMC7 TMEM143 TMEM238L TMEM53 TMEM59L TMEM74B TMSB15A TNFSF11 TNK2 TOP3A TRAPPC13 TRD TRIM46 TRPV6 TSHB TSPAN32
TUBAL3 TUFM TUSC2 UBR2 UMOD VAC14 VN1R1 VPS41 WNT8B WSCD2 XPNPEP3 XRCC6 YY2 ZBED4 ZBED5 ZIC3 ZKSCAN8 ZMAT3 ZNF215 ZNF221 ZNF355P ZNF362 ZNF682 ZNF780B ZSWIM8
